Set: isoconazole-1372
Species: Homo sapiens
Database: Harmonizome dataset CMAP Signatures of Differentially Expressed Genes for Small Molecules
Set type: small molecule perturbation
Association: gene-small molecule associations by differential expression of gene following small molecule perturbation
Measurement: gene expression by microarray

Increased expression (100):
- MT1H (metallothionein 1H)
- SMARCAL1 (SNF2 related chromatin remodeling annealing helicase 1)
- PEMT (phosphatidylethanolamine N-methyltransferase)
- RNF121 (ring finger protein 121)
- BLTP1 (bridge-like lipid transfer protein family member 1)
- MAP3K4 (mitogen-activated protein kinase kinase kinase 4)
- SUMO1 (small ubiquitin like modifier 1)
- CASP6 (caspase 6)
- GCAT (glycine C-acetyltransferase)
- ANKRD12 (ankyrin repeat domain 12)
- ZNF451 (zinc finger protein 451)
- DUS2 (dihydrouridine synthase 2)
- H2BC12L (H2B clustered histone 12 like)
- ALAS1 (5'-aminolevulinate synthase 1)
- MACO1 (macoilin 1)
- ENG (endoglin)
- KIF2A (kinesin family member 2A)
- BEX1 (brain expressed X-linked 1)
- RAB4B (RAB4B, member RAS oncogene family)
- KHK (ketohexokinase)
- WWC2 (WW and C2 domain containing 2)
- CPOX (coproporphyrinogen oxidase)
- PDGFA (platelet derived growth factor subunit A)
- PCSK7 (proprotein convertase subtilisin/kexin type 7)
- NCS1 (neuronal calcium sensor 1)
- WSB1 (WD repeat and SOCS box containing 1)
- RBL1 (RB transcriptional corepressor like 1)
- SLC27A5 (solute carrier family 27 member 5)
- MTM1 (myotubularin 1)
- NCLN (nicalin)
- TRA (T cell receptor alpha locus)
- SAT1 (spermidine/spermine N1-acetyltransferase 1)
- UNC93B1 (unc-93B1 regulator of TLR signaling)
- MRPL33 (mitochondrial ribosomal protein L33)
- DYRK4 (dual specificity tyrosine phosphorylation regulated kinase 4)
- LOC399491
- RLIG1 (RNA 5'-phosphate and 3'-OH ligase 1)
- MT2A (metallothionein 2A)
- BAZ2A (bromodomain adjacent to zinc finger domain 2A)
- EIF5 (eukaryotic translation initiation factor 5)
- BCL7C (BAF chromatin remodeling complex subunit BCL7C)
- DRAP1 (DR1 associated protein 1)
- ZNF22 (zinc finger protein 22)
- NCOA3 (nuclear receptor coactivator 3)
- GRK6 (G protein-coupled receptor kinase 6)
- RWDD3 (RWD domain containing 3)
- ATG12 (autophagy related 12)
- VPS26C (VPS26 endosomal protein sorting factor C)
- CD44 (CD44 molecule (IN blood group))
- TRMT1 (tRNA methyltransferase 1)
- CPNE3 (copine 3)
- RANBP10 (RAN binding protein 10)
- DIMT1 (DIM1 rRNA methyltransferase and ribosome maturation factor)
- FRY (FRY microtubule binding protein)
- WDR46 (WD repeat domain 46)
- SUB1 (SUB1 regulator of transcription)
- FANCF (FA complementation group F)
- LAIR1 (leukocyte associated immunoglobulin like receptor 1)
- TAF12 (TATA-box binding protein associated factor 12)
- INPP5D (inositol polyphosphate-5-phosphatase D)
- ALG13 (ALG13 UDP-N-acetylglucosaminyltransferase subunit)
- DNASE1L1 (deoxyribonuclease 1 like 1)
- YJU2 (YJU2 splicing factor homolog)
- PTMA (prothymosin alpha)
- DUSP12 (dual specificity phosphatase 12)
- NPPA (natriuretic peptide A)
- NMT1 (N-myristoyltransferase 1)
- TSSC4 (tumor suppressing subtransferable candidate 4)
- PLCD1 (phospholipase C delta 1)
- MYC (MYC proto-oncogene, bHLH transcription factor)
- STIP1 (stress induced phosphoprotein 1)
- TRAC (T cell receptor alpha constant)
- MCM9 (minichromosome maintenance 9 homologous recombination repair factor)
- TRPV2 (transient receptor potential cation channel subfamily V member 2)
- PUS7L (pseudouridine synthase 7 like)
- SMG5 (SMG5 nonsense mediated mRNA decay factor)
- SLC4A2 (solute carrier family 4 member 2)
- USF2 (upstream transcription factor 2, c-fos interacting)
- KBTBD11 (kelch repeat and BTB domain containing 11)
- KRIT1 (KRIT1 ankyrin repeat containing)
- MXD4 (MAX dimerization protein 4)
- POLI (DNA polymerase iota)
- GABPB1 (GA binding protein transcription factor subunit beta 1)
- RRBP1 (ribosome binding protein 1)
- ARFRP1 (ARF related protein 1)
- PILRB (paired immunoglobin like type 2 receptor beta)
- GSTM4 (glutathione S-transferase mu 4)
- TTLL4 (tubulin tyrosine ligase like 4)
- FAM89B (family with sequence similarity 89 member B)
- CHPF2 (chondroitin polymerizing factor 2)
- MT1HL1 (metallothionein 1H like 1)
- TPGS2 (tubulin polyglutamylase complex subunit 2)
- PAPOLA (poly(A) polymerase alpha)
- HGF (hepatocyte growth factor)
- HLA-DMB (major histocompatibility complex, class II, DM beta)
- ZEB2 (zinc finger E-box binding homeobox 2)
- MT1X (metallothionein 1X)
- WDR74 (WD repeat domain 74)
- DNAJB14 (DnaJ heat shock protein family (Hsp40) member B14)
- ELMO2 (engulfment and cell motility 2)

Decreased expression (99):
- VPS39 (VPS39 subunit of HOPS complex)
- TYW1 (tRNA-yW synthesizing protein 1 homolog)
- FBXL14 (F-box and leucine rich repeat protein 14)
- UNC119B (unc-119 lipid binding chaperone B)
- ZNF654 (zinc finger protein 654)
- RBM14 (RNA binding motif protein 14)
- ZNF140 (zinc finger protein 140)
- ABL1 (ABL proto-oncogene 1, non-receptor tyrosine kinase)
- DSN1 (DSN1 component of MIS12 kinetochore complex)
- C8ORF60
- BNIP3 (BCL2 interacting protein 3)
- CWC25 (CWC25 spliceosome associated protein)
- UBE2NL (ubiquitin conjugating enzyme E2 N like (gene/pseudogene))
- SREBF1 (sterol regulatory element binding transcription factor 1)
- S1PR4 (sphingosine-1-phosphate receptor 4)
- C5orf22 (chromosome 5 open reading frame 22)
- NCF1C (neutrophil cytosolic factor 1C (pseudogene))
- INF2 (inverted formin 2)
- SLC25A22 (solute carrier family 25 member 22)
- WASHC5 (WASH complex subunit 5)
- DGLUCY (D-glutamate cyclase)
- CCNE2 (cyclin E2)
- ADCY7 (adenylate cyclase 7)
- EVL (Enah/Vasp-like)
- ADAT1 (adenosine deaminase tRNA specific 1)
- CNP (2',3'-cyclic nucleotide 3' phosphodiesterase)
- DECR2 (2,4-dienoyl-CoA reductase 2)
- FAM222B (family with sequence similarity 222 member B)
- P2RY6 (pyrimidinergic receptor P2Y6)
- CDC25B (cell division cycle 25B)
- SLC17A9 (solute carrier family 17 member 9)
- ZWINT (ZW10 interacting kinetochore protein)
- PTPRE (protein tyrosine phosphatase receptor type E)
- PNRC1 (proline rich nuclear receptor coactivator 1)
- EDAR (ectodysplasin A receptor)
- ADRB2 (adrenoceptor beta 2)
- RUNX1-IT1 (RUNX1 intronic transcript 1)
- FANCE (FA complementation group E)
- WDR37 (WD repeat domain 37)
- STAC (SH3 and cysteine rich domain)
- ATF3 (activating transcription factor 3)
- C9orf40 (chromosome 9 open reading frame 40)
- VPS37B (VPS37B subunit of ESCRT-I)
- RAB20 (RAB20, member RAS oncogene family)
- USP6 (ubiquitin specific peptidase 6)
- UPF3B (UPF3B regulator of nonsense mediated mRNA decay)
- CPA2 (carboxypeptidase A2)
- ATAD2B (ATPase family AAA domain containing 2B)
- VAV1 (vav guanine nucleotide exchange factor 1)
- SETD1B (SET domain containing 1B, histone lysine methyltransferase)
- ALS2CL (ALS2 C-terminal like)
- APOC4 (apolipoprotein C4)
- CEP170B (centrosomal protein 170B)
- MYLIP (myosin regulatory light chain interacting protein)
- ATXN2 (ataxin 2)
- DRAM1 (DNA damage regulated autophagy modulator 1)
- NACA4P (NACA family member 4, pseudogene)
- PFKFB3 (6-phosphofructo-2-kinase/fructose-2,6-biphosphatase 3)
- DDIT4 (DNA damage inducible transcript 4)
- MAPK10 (mitogen-activated protein kinase 10)
- PIK3C2B (phosphatidylinositol-4-phosphate 3-kinase catalytic subunit type 2 beta)
- RBBP5 (RB binding protein 5, histone lysine methyltransferase complex subunit)
- FANCC (FA complementation group C)
- MTMR6 (myotubularin related protein 6)
- KLF7 (KLF transcription factor 7)
- ADAM15 (ADAM metallopeptidase domain 15)
- TXLNA (taxilin alpha)
- GPR27 (G protein-coupled receptor 27)
- DOK2 (docking protein 2)
- A1CF (APOBEC1 complementation factor)
- ABHD3 (abhydrolase domain containing 3, phospholipase)
- BFAR (bifunctional apoptosis regulator)
- PJA2 (praja ring finger ubiquitin ligase 2)
- MFSD12 (major facilitator superfamily domain containing 12)
- DOLPP1 (dolichyldiphosphatase 1)
- SCAMP5 (secretory carrier membrane protein 5)
- PARG (poly(ADP-ribose) glycohydrolase)
- IL2RB (interleukin 2 receptor subunit beta)
- SERTAD3 (SERTA domain containing 3)
- PLCXD1 (phosphatidylinositol specific phospholipase C X domain containing 1)
- MYNN (myoneurin)
- SIRT1 (sirtuin 1)
- RAPGEF6 (Rap guanine nucleotide exchange factor 6)
- KLF10 (KLF transcription factor 10)
- GTF2A2 (general transcription factor IIA subunit 2)
- MPP3 (MAGUK p55 scaffold protein 3)
- FRAT2 (FRAT regulator of Wnt signaling pathway 2)
- MED23 (mediator complex subunit 23)
- SLC29A1 (solute carrier family 29 member 1 (Augustine blood group))
- CATSPERZ (catsper channel auxiliary subunit zeta)
- GABARAPL2 (GABA type A receptor associated protein like 2)
- HELLS (helicase, lymphoid specific)
- SLC10A1 (solute carrier family 10 member 1)
- PADI1 (peptidyl arginine deiminase 1)
- MRM1 (mitochondrial rRNA methyltransferase 1)
- TRIM66 (tripartite motif containing 66)
- POLR3B (RNA polymerase III subunit B)
- ADM (adrenomedullin)
- ATG14 (autophagy related 14)
